# Druggable E2F-Driven E2F1-3 Panc-1 GSE146804 1

Organism: Homo sapiens
Source: Enrichr library RNAseq Automatic GEO Signatures Human
Set type: genes differentially expressed between conditions of a GEO RNA-seq study

Up-regulated or higher (250):
NCEH1, H2AC18, SESN2, ETV4, CCND3, FAM222A, NR2F1, STAC, DAP, BAG3, TMEM123, TMCC2, CES1, RNF40, COL11A2, APP, COG6, UAP1, LARP6, B4GALT5, APLP2, NBDY, PKIA, ETNK2, MAFK,
PI4KB, C1orf52, HLA-B, DUSP1, UBE2V1, JAM3, KLHL29, DHCR7, H2BC12, PTX3, ARFGAP1, PSTK, ANGPTL4, LAYN, B2M, TUBA1A, BCL10, POFUT2, TUBB2B, SFRP1, SERINC2, SLC16A1, SEC61A1, UNG, TRPA1,
IDS, YIPF2, TBC1D8, KDELR2, EPAS1, MCFD2, NIPSNAP1, WEE1, SEC31A, PODXL2, NDRG1, FBXO32, TBC1D4, CASTOR1, WLS, ADAM19, TP53, CEND1, RALGDS, IL18, GDF11, TMEM59L, DOCK4, FKBP14, CENATAC,
PHGDH, C11orf24, H4C14, GOSR2, CHPF, VCL, CBX5, SEC24D, ARF4, TOX2, RHOV, ANXA5, AK3, SCG2, FAM114A1, ISCU, SAR1A, TPRG1L, HMGCS1, EFHC1, SURF4, TPM1, ELL2, SEC61G, HAPLN3,
CACNG7, PAPSS2, CHPF2, TOMM5, SYT11, CNPY2, COPG1, YARS1, VSIR, CADM1, FRMD5, TMEM263, CLDN1, RGMB, ELK3, TRAF1, IFNGR2, GFOD3P, NFKB2, CAMK1D, CNN2, SC5D, DUSP5, RNF145, NCDN,
COTL1, BHLHE41, DSTN, TPT1, IFT20, GABARAPL1, GPRC5B, YIPF5, MAP1LC3B, TMEM156, GOLGA2, MICB, ZFAND5, TGFBR2, RAB11FIP5, MAMLD1, NEGR1, SLC45A1, EPN2, BCL2A1, SEC23IP, MMP17, CREB3, ACBD3, TSLIG3A,
ARFIP2, SRPRB, IGF2, H1-2, COL1A1, LSM3, HMGA2, TMEM47, SUPT5H, ZYX, NABP1, TMEM64, RFFL, CHAC1, PDZD4, MT-ND3, APBB1, HIF1AN, EIF4EBP2, ALDH18A1, TRNP1, EDEM1, BIRC2, ARF1, THY1,
MORF4L2, UBASH3B, FAM8A1, FAM3C, EDC3, PGRMC2, LTBP1, COPA, TIPARP, AHR, AKAP12, PDCD4, FUNDC2, ERGIC1, DRC9, CAMK2N1, BCL6, PDE4DIP, KDELR3, ECE2, ORMDL3, HAP1, ITM2C, TNFRSF21, CLU,
ELMOD1, MLEC, ATP8B2, TRIB1, SPRED2, DHCR24, CALU, EIF2AK3, UFM1, WDR1, FKBP1A, ASPHD1, ATF3, KSR1, CCN2, CD82, HM13, TMEM151A, PTPRJ, PAM, TMEM97, HLA-E, ADORA2A, ARL1, LPCAT1,
COPB1, PTGER4, FAM3C2P, ITGA5, ARCN1, SNHG33, MINPP1, BICDL1, NAV3, SOX13, GBF1, JDP2, PDXDC1, BMAL2, SF3B3, NT5E, LIPH, RAB5A, TES, THBS1, SEC22B, OSBPL2, BMP6, SEC13, DAPK3

Down-regulated or lower (250):
AASDHPPT, ACADS, ACAT1, ADM, AFAP1L2, AGRN, AHCYL1, AHNAK2, ALDH3B1, ALPG, ALPP, ANKRD1, ANKRD52, ANPEP, APEH, APH1A, API5, APOE, ARHGAP4, ART5, ASPH, ATF5, ATP6V1G1, AVPR2, AXL,
BCOR, BLMH, BRI3BP, C19orf33, C1QTNF6, CBX6, CCN5, CD2AP, CD68, CDC25B, CDH1, CDKN1A, CEP55, CFL2, CH17-264B6.4, CH507-9B2.3, CH507-9B2.5, CHML, CHPT1, CHRNB1, CLASP2, CLDN4, CLDN7, CNTROB, COL26A1,
COL5A1, COX20, CRABP2, CRACR2B, CREB3L1, CRIP1, CRIP2, CTDSP1, CTSH, CYB5B, DAG1, DDAH1, DKC1, DPY19L3, DYNC2I2, E2F1, E2F2, E2F3, EDEM3, EFHD1, EHD2, EIF3C, ELF3, ELK4, EML2,
EML3, EPCAM, ERLIN1, ESPL1, ESRP2, ESYT1, FADS1, FADS2, FASN, FBXW4, FKBP9, FLOT1, FOXK2, FTH1, G2E3, G6PD, GALNT7, GDF15, GFM1, GID8, GIPC1, GOLGA4, GPAA1, GPX1, GTF2H3,
H3-3B, HDAC6, HEXA, HIPK3, HMGN2, HNRNPA1, HSPG2, IARS2, IFITM2, IFITM3, IMPACT, INTS3, IQGAP3, IRAK1, IREB2, ITGA3, ITGB4, ITPR3, JAG2, KANK2, KIAA0319L, KLF6, L1CAM, LITAF, LLGL2,
LMNB1, LNPEP, LONP1, LXN, LYNX1, MAPK11, MCCC2, MCMBP, MDM2, MEGF6, MEST, MKI67, MMGT1, MSN, MTRNR2L1, MTRNR2L12, MTSS2, MVP, MXRA8, MYO1C, NEURL1B, NGRN, NHSL3, NKX6-2, NNT,
NR2F6, NSMAF, NUPR1, OCRL, P4HTM, PAAF1, PABPC4, PACSIN2, PADI2, PAGR1, PBX2, PCGF5, PCYT2, PEDS1, PEG10, PFDN5, PHB2, PHF13, PHLDA1, PIEZO1, PIP4K2C, PKP3, PLAU, PLCG1, PLEKHA3,
PLIN2, PLP2, POFUT4, POGLUT3, POLE3, POLR2E, PPP4R2, PRKAG2, PSIP1, PSMA1, PTPN21, RAB26, RAB6A, RASL11A, RC3H2, RHOB, RIC8A, RUBCN, S100A4, S100A6, SACK1D, SAMD11, SCARB1, SCD, SELENOH,
SEMA3F, SEPHS2, SEPTIN10, SFN, SH3BP2, SLC12A7, SLC16A3, SLC25A39, SLC26A11, SLC26A2, SLC2A1, SLC39A14, SLC4A2, SLC6A6, SLC6A8, SMC1A, SNHG32, SPARC, SPC24, SPCS3, SREBF1, STAT6, STRADB, SUSD2, TAPBP,
TBC1D2B, TBCE, TESMIN, TMED10, TMEM245, TNFRSF1A, TNPO2, TNS2, TNS3, TP53I11, TPP1, TUFT1, TYMS, UBE2N, UBL5, UCP2, UNC13D, UPP1, VDAC1, VPS35L, VPS52, WDR11, ZDHHC18, ZMYM3, ZNF609

Study: GSE146804
